Gene set: BRD-K79131256_-666_HT29_6.0_h_10.0_um
Species: Homo sapiens
Database: Harmonizome dataset LINCS L1000 CMAP Signatures of Differentially Expressed Genes for Small Molecules
Set type: small molecule perturbation
Association: gene-small molecule associations by differential expression of gene following small molecule perturbation
Measurement: gene expression by L1000 assay

Increased expression (65):
1060P11.3 ACOT9 AGR2 AHR ALDH1A1 AMD1 CAB39 CBX1 CCN2 CEACAM5 CEACAM6 CHL1 COL5A2 CTNNAL1 CXCL14 DHRS9 ECM1 EIF1AY ELK3 EMP1 ENC1 F2RL1 FHL2 FOSL1 GMDS
GPRC5A HEPH HMGCS1 HOXB6 HOXC6 HSPA1A ILK KLF10 LRRFIP1 MAP7 MARCKS MICAL2 MUC4 NOTCH2 PALLD PDGFA PDGFD PLS1 PLXNC1 PROM1 PRSS2 PRSS3 PTP4A1 RCAN1 RETREG1
SCG5 SFN SLC27A2 SMS SNX11 SPATA2L SPINT2 SPOP SPTAN1 SUN1 TFF1 TMEM14A TMEM176B TOB1 TPM1

Decreased expression (39):
- GATA2 (GATA binding protein 2)
- ROBO1 (roundabout guidance receptor 1)
- MMP9 (matrix metallopeptidase 9)
- CHI3L1 (chitinase 3 like 1)
- AMIGO2 (adhesion molecule with Ig like domain 2)
- AZGP1 (alpha-2-glycoprotein 1, zinc-binding)
- MS4A3 (membrane spanning 4-domains A3)
- TFPI2 (tissue factor pathway inhibitor 2)
- EIF5A (eukaryotic translation initiation factor 5A)
- GJA1 (gap junction protein alpha 1)
- PTGS2 (prostaglandin-endoperoxide synthase 2)
- BTG2 (BTG anti-proliferation factor 2)
- S100A8 (S100 calcium binding protein A8)
- CLC (Charcot-Leyden crystal galectin)
- FABP4 (fatty acid binding protein 4)
- KRT23 (keratin 23)
- S100A9 (S100 calcium binding protein A9)
- TMSB15A (thymosin beta 15A)
- OBSL1 (obscurin like cytoskeletal adaptor 1)
- XIST (X inactive specific transcript)
- WNT5A (Wnt family member 5A)
- G0S2 (G0/G1 switch 2)
- VTCN1 (V-set domain containing T cell activation inhibitor 1)
- PDIA3 (protein disulfide isomerase family A member 3)
- ALDH4A1 (aldehyde dehydrogenase 4 family member A1)
- NCAM1 (neural cell adhesion molecule 1)
- CA2 (carbonic anhydrase 2)
- MAOB (monoamine oxidase B)
- SOD2 (superoxide dismutase 2)
- VEGFA (vascular endothelial growth factor A)
- FUS (FUS DNA/RNA binding protein)
- PEG10 (paternally expressed 10)
- HLA-DQB1 (major histocompatibility complex, class II, DQ beta 1)
- HP (haptoglobin)
- RGCC (regulator of cell cycle)
- HLA-DQA1 (major histocompatibility complex, class II, DQ alpha 1)
- PPP1R3C (protein phosphatase 1 regulatory subunit 3C)
- DHRS2 (dehydrogenase/reductase 2)
- HCAR3 (hydroxycarboxylic acid receptor 3)
